Organism: Homo sapiens
Source: Harmonizome dataset CMAP Signatures of Differentially Expressed Genes for Small Molecules
Set type: small molecule perturbation
Association: gene-small molecule associations by differential expression of gene following small molecule perturbation
Measurement: gene expression by microarray

Increased expression (98):
ACRV1, ADAP2, AKR1C1, ALDH3A1, ALPK1, ARHGDIB, ARHGEF17, BAIAP3, CDKN2A, CEP250, CHMP6, CHRNA3, CYP17A1, DLC1, DLGAP4, DNAJB12, DNMT3A, DTX2, EHBP1L1, EHMT1, EXPH5, EZR, FAM169A, FCMR, FGD1,
FGL1, FH, GLG1, GPR137, GRM4, GSPT2, GZMK, HAPLN1, HFE, HLA-DQB1, HTR4, HYI, IFI6, IFIT1, IFT140, IKZF1, IL16, IRF9, ISG15, ITGB4, JUNB, KMT2A, KREMEN2, LAMC2, LPAR1,
LRRC37A3, LUZP1, MAPK8, MLX, MMRN2, MOCS1, MPPE1, MYL10, NALF1, NOTCH2, OGFOD3, PADI1, PAWR, PHC1, PIGC, PLA2G2A, PLCB1, PPIL2, PPP1R15A, PRMT7, PTGIS, PTGS1, RANBP1, RNF122, RPL10L,
RPL7, SFTPB, SLC16A5, SLC1A4, SLC3A1, SMTN, SPPL2B, SPSB1, SRC, TCTN1, TMEM121, TNFSF18, TOP3A, TRAPPC14, TRPM4, TSPAN9, UBA6, UBOX5, USB1, UTRN, ZCWPW1, ZFTRAF1, ZNF701

Decreased expression (97):
- PTCD2 (pentatricopeptide repeat domain 2)
- PARG (poly(ADP-ribose) glycohydrolase)
- PARD6A (par-6 family cell polarity regulator alpha)
- SLC9A1 (solute carrier family 9 member A1)
- CPPED1 (calcineurin like phosphoesterase domain containing 1)
- ZNF23 (zinc finger protein 23)
- SLC25A40 (solute carrier family 25 member 40)
- SNX6 (sorting nexin 6)
- CLDND1 (claudin domain containing 1)
- CEP72 (centrosomal protein 72)
- ZNF787 (zinc finger protein 787)
- IQSEC1 (IQ motif and Sec7 domain ArfGEF 1)
- SH2D4A (SH2 domain containing 4A)
- FGD6 (FYVE, RhoGEF and PH domain containing 6)
- TMEM131L (transmembrane 131 like)
- KCNMB3 (potassium calcium-activated channel subfamily M regulatory beta subunit 3)
- FAM30A (family with sequence similarity 30 member A)
- KIF18A (kinesin family member 18A)
- ZNF280D (zinc finger protein 280D)
- SYT17 (synaptotagmin 17)
- ENTPD5 (ectonucleoside triphosphate diphosphohydrolase 5)
- RNF25 (ring finger protein 25)
- MAGEF1 (MAGE family member F1)
- PPL (periplakin)
- ZNF552 (zinc finger protein 552)
- ANKRD10 (ankyrin repeat domain 10)
- RCOR3 (REST corepressor 3)
- WDR7 (WD repeat domain 7)
- HOOK1 (hook microtubule tethering protein 1)
- CCDC88C (coiled-coil and HOOK domain protein 88C)
- NCAPH (non-SMC condensin I complex subunit H)
- OPA3 (outer mitochondrial membrane lipid metabolism regulator OPA3)
- MBOAT2 (membrane bound glycerophospholipid O-acyltransferase 2)
- H2AC6 (H2A clustered histone 6)
- BBOF1 (basal body orientation factor 1)
- GATB (glutamyl-tRNA amidotransferase subunit B)
- RAPGEF6 (Rap guanine nucleotide exchange factor 6)
- ODF2 (outer dense fiber of sperm tails 2)
- ATP11B (ATPase phospholipid transporting 11B (putative))
- F8 (coagulation factor VIII)
- PKD2 (polycystin 2, transient receptor potential cation channel)
- IL17RA (interleukin 17 receptor A)
- PIGL (phosphatidylinositol glycan anchor biosynthesis class L)
- CLDN15 (claudin 15)
- ZFHX3 (zinc finger homeobox 3)
- ATG2B (autophagy related 2B)
- DAZAP1 (DAZ associated protein 1)
- ZXDC (ZXD family zinc finger C)
- ZNF408 (zinc finger protein 408)
- ZC3H3 (zinc finger CCCH-type containing 3)
- LYPD3 (LY6/PLAUR domain containing 3)
- MMACHC (metabolism of cobalamin associated C)
- DNMT3B (DNA methyltransferase 3 beta)
- GATA6 (GATA binding protein 6)
- THNSL1 (threonine synthase like 1)
- H1-3 (H1.3 linker histone, cluster member)
- DTWD1 (DTW motif tRNA-uridine aminocarboxypropyltransferase 1)
- MED15 (mediator complex subunit 15)
- ALOX12P2 (arachidonate 12-lipoxygenase pseudogene 2)
- TSPYL5 (TSPY like 5)
- CHST11 (carbohydrate sulfotransferase 11)
- XYLT2 (xylosyltransferase 2)
- PRRG1 (proline rich and Gla domain 1)
- CHST7 (carbohydrate sulfotransferase 7)
- CHST12 (carbohydrate sulfotransferase 12)
- CROT (carnitine O-octanoyltransferase)
- CCDC6 (coiled-coil domain containing 6)
- LNPEP (leucyl and cystinyl aminopeptidase)
- ALG12 (ALG12 alpha-1,6-mannosyltransferase)
- VAV1 (vav guanine nucleotide exchange factor 1)
- MEIS1 (Meis homeobox 1)
- WBP2 (WW domain binding protein 2)
- IMPACT (impact RWD domain protein)
- RHOBTB1 (Rho related BTB domain containing 1)
- CAPN15 (calpain 15)
- FASTKD5 (FASTK mitochondrial RNA regulator 5)
- ARHGEF18 (Rho/Rac guanine nucleotide exchange factor 18)
- GDAP2 (ganglioside induced differentiation associated protein 2)
- SCML1 (Scm polycomb group protein like 1)
- TAF1A (TATA-box binding protein associated factor, RNA polymerase I subunit A)
- MTNAP1 (mitochondrial nucleoid associated protein 1)
- RBM38 (RNA binding motif protein 38)
- SLC66A2 (solute carrier family 66 member 2)
- GLCE (glucuronic acid epimerase)
- GMIP (GEM interacting protein)
- ZNF205 (zinc finger protein 205)
- UBE2S (ubiquitin conjugating enzyme E2 S)
- NPIPB15 (nuclear pore complex interacting protein family member B15)
- DAPP1 (dual adaptor of phosphotyrosine and 3-phosphoinositides 1)
- PRR3 (proline rich 3)
- HEMK2 (HemK methyltransferase 2, ETF1 glutamine and histone H4 lysine)
- MCM3AP-AS1 (MCM3AP antisense RNA 1)
- CBR4 (carbonyl reductase 4)
- PSTPIP2 (proline-serine-threonine phosphatase interacting protein 2)
- TNRC6B (trinucleotide repeat containing adaptor 6B)
- SUZ12P1 (SUZ12 pseudogene 1)
- PKN1 (protein kinase N1)

Gene list: methazolamide-6268
